Organism: Homo sapiens
Source: Enrichr library LINCS L1000 Chem Pert
Set type: genes differentially expressed after treatment with a drug or compound
Resource: https://clue.io/

Up-regulated or higher (33):
AAK1, ABCA1, ABHD2, ACTL8, APMAP, APRT, ARPC2, BATF, BCKDK, BCL10, BLTP1, CASKIN2, CDC14B, CEP72, COL4A3, CPNE6, CPSF7, CRB1, DDX3X, DNAI2, DNTTIP2, DPT, DSG2, EIF4B, ETF1,
H2BC8, HLTF, IREB2, KIF2C, LRPAP1, MFNG, STX1A, TM4SF1

Down-regulated or lower (18):
BAZ2A AP3S2 KIF18B DLEC1 POU4F2 BPHL MBD3 CAPRIN1 PHGDH GNG5 RFC5 RPL23AP7 NR3C1 KDM4B WASHC3 ALDH3A1 NPAS2 ASAP3

Gene list: CPC017 MCF7 6H-cyclopamine-10.0
